Screen: Increased drug resistance in A-549, Dichloroacetic acid (DCA) 15.0 µM
Species: Homo sapiens
Database: BioGRID ORCS
Description: KO of the hit gene results in increased resistance to dichloroacetic acid, DCA
Cells: A-549 (Lung Cancer Cell Line)
Setup: Drug Exposure, 10 Days, Dichloroacetic acid (DCA) 15.0 µM
Phenotype: response to chemicals
Library: GECKO (CRISPRn, knockout, Cas9)
Format: Pool, positive selection
Genes scored: 233
Analysis: RIGER
Study: Tian M (2023), PMID 36584827

Hits (233):
PABPC1L, MSS51, SLC41A2, SEZ6L, CEP41, MAP7D1, CALR, MTMR14, CD2BP2, CTNND1, TRMT2A, RABL6, CD74, MBNL1, MYBPC1, LCMT1, RHCE, TMEM126A, LAG3, CHCHD7, RAP1GDS1, FAM193A, OGDH, CMTM1, ZEB1,
BCAT1, STOML1, SLC16A4, ING4, ATF6B, PYHIN1, ZNF181, TNPO2, RBMS3, TMEM126B, OSBPL5, BABAM2, PDE9A, COL6A3, CYB561D1, PABPC1, TRIM55, KCNK10, UGT1A9, MMAB, PGAP3, CCDC54, RAB28, ETNPPL, MRPL1,
MAP3K11, OR10R2, TSC22D4, MAPT, RPN2, SLC27A4, CFLAR, TTLL11, STARD3, UCHL5, TNP2, AQP10, PTPN23, IKZF3, ASIC5, RAB35, PRPSAP2, FLVCR2, F2, SLC12A8, BRWD1, TBC1D22A, TREM1, NECTIN1, TET1,
CD1E, ANK1, ABCA1, NR4A3, NRTN, GON4L, RASAL2, FTSJ1, BIRC5, COL25A1, FN1, MTMR8, FGF8, PPP2R1B, ABLIM2, CD244, ITPR1, ASXL3, ATP2A1, LMTK1, TNRC6C, IL18RAP, WNT9A, MSH5, PCYOX1L,
UEVLD, MKNK1, ACOT7, EAF2, TNFSF13, C5orf47, NPNT, DDC, NINJ1, ZSCAN21, NTNG1, HOXD3, CNTLN, CREM, RNF114, MADD, GSTM1, SYNC, RAB11FIP1, DMXL2, CR2, ZBTB8A, SPP1, ZNF16, TREML1,
ARRDC2, TNIK, ELN, LYPD5, NOTCH1, GRIA2, ADAM22, SNX27, STMN1, LAMP3, RBM4, HHATL, CDH19, SUMF1, RUNDC1, SURF1, NCOA7, TRPM6, KCNC1, PARD3, SMR3A, DNM2, TRIM6, PTPRB, SENP5,
BEND7, SEMA6D, PRKCI, SMOC1, NKX3-2, RBFOX1, MRI1, PTPRE, SNX20, LYPLAL1, MMP20, PSMA5, TNFAIP3, CARD9, KDM5A, ATG12, CACNA1C, DEFB115, NDFIP1, SIGLEC8, KLHL18, SORBS1, PLTP, CYP3A5, LAMC2,
GABARAPL1, IRX5, ARMS2, CLEC4D, PTPRN2, HPSE2, PTPN13, ITGA2B, ANKRD9, WIF1, ZNF385D, FRZB, NLRP7, GEN1, SLC19A1, TTC29, KBTBD3, CA1, CPEB2, CYP51A1, UBAP1L, PSMA1, FANCC, INCA1, DHRS7C,
CD6, COL11A2, GOLGA3, TNFRSF21, INSYN2B, VPS8, NKRF, ACSL6, PALM, AGAP1, SOCS4, UPK3A, DBP, ZNF569, CDHR5, SHD, FXYD6, ZBTB22, CINP, TRA2A, ITPR3, OR4C16, LCE2B, CD14, OR5J2,
UBE2L3, GPR32, KRTAP9-3, HCAR2, BRK1, GALNT4, MUCL3, PRXL2C
